CPC011 VCAP 24H-idebenone-10.0
Homo sapiens, Enrichr library LINCS L1000 Chem Pert

Set type: genes differentially expressed after treatment with a drug or compound
Resource: https://clue.io/

Up-regulated or higher (7):
TCEA2, PTK2B, NRG1, HLA-DRA, DPF2, ZNF821, OLFML2B

Down-regulated or lower (25):
TFDP1, KCNK15, PPFIBP2, AGPAT4, DAPK3, DAPK2, MAPKAPK2, CCDC30, ABR, GPATCH3, PPIA, ATP6V0C, APOA1, PRDM2, PLEKHH3, NPR2, KIAA0485, NUP188, DTX2, DUT, KRT84, AHR, C2CD2, LHCGR, LSR
